# Alpha2-Na Atpase Episodic Paralysis GSE145102 1

Organism: Mus musculus
Source: Enrichr library RNAseq Automatic GEO Signatures Mouse
Set type: genes differentially expressed between conditions of a GEO RNA-seq study

Up-regulated or higher (250):
Kank2 Pgm1 Acat3 Itgb1 Rgma Cln5 Ccdc80 Nat8f3 Psenen Mgll Acox1 Glud1 Prdx6 Lrig1 Slc12a4 Cnih4 Mlc1 Tsc22d4 Ip6k3 Cmtm3 Naga Nqo2 Chrdl1 Hsd17b4 Plat
Plin4 Cdo1 Gpt Gatm Fermt2 Smpd1 Hepacam Tlcd1 Hk2 Foxn2 Dhrs11 Pnp Vcan Cd44 Cldnd1 Tspan3 Suox Aen Ankub1 Entpd5 Ggta1 Nln Ybx3 Scd2 Pdlim4
Ppp1r3c Gas6 Pbxip1 Sat1 Hadha Gng12 Rras Piezo1 Slc27a1 Slc3a2 Eci1 Lrtm2 Serpinh1 Abhd4 Prrx2 Slco1c1 Tead3 Acadvl 4930523C07Rik Cth Acss2 Acsf2 Rab32 Cd81 Lap3
Upp1 Pea15a Rhbdf1 Rorc Atp1b2 Cd63 Cd151 Olfm2 Hbegf Dhrs1 Npc2 Tgif1 Sardh Mfsd1 Elovl5 Itga7 Ednrb Igfbp5 Cotl1 Rab10 Lpin3 Ltbr S100a6 Osmr Ralb
Slc7a5 Tbc1d10a Pla2g3 Fads1 Wnt7b Cav1 Cav2 Cd9 Vcam1 Iqgap1 Fam177a2 Limd1 Hsd17b12 Sox2 Nupr1 Cyp2d22 Adgrg1 Rfx4 S100a1 Aldh1l1 Slc48a1 Sp6 Zfp36l1 Tril Cflar
Extl3 Ctsd Ptges Mamdc2 Gm2a Phlda3 Dbx2 Nfe2l2 Aco1 Tnfrsf1a Lyrm4 Dio2 Erap1 Gstm1 Hspb6 Piezo2 Inppl1 Ccnd2 Tgfb2 Rps6ka1 Sycp2 Heatr5a Prdx3 Hadhb Dhcr7
Twist1 Gcat Sec11c Wdr91 Pmp22 Pdlim5 Jmjd7 Syngr2 Igfbp2 Col20a1 Mfhas1 Tmem176a Ctnna1 Igsf9b Dap Mapkapk3 F2r Plcd1 Tapbp Snx33 Nherf1 Ddit3 Egfr Slc20a1 Cyp2j6
P2ry2 Emp2 Nfkb2 Mpv17l2 Azin1 Plpp4 Hadh Tnfrsf19 Vim Anxa5 Flna Ddr1 Tagln2 Cavin3 Stat3 Mcur1 Slc38a3 Cox7a1 Ca5b Dus2 Pla2g12a Twsg1 Slc29a3 Gng5 Entpd2
Mtr Layn Shmt2 Nipsnap3b Padi2 Nek6 Trim47 Ifitm3 Tkt Cxcr4 Slc15a2 Cpt2 Mmp14 Itga6 Cd320 Ptprz1 Ccnd1 Gem Adamts1 Dcxr Gfap Colgalt2 Tspan12 Tulp3 Pmel
Tmed5 Tmem229a Fkbp10 Hfe Cyp20a1 Fam187a Sgpl1 Slc41a1 Fars2 Idh2 Gstp2 Dglucy Scrg1 Rangrf Syt15 Kcnj10 Ifit1bl1 Ephx1 Rdh11 Sar1b Tor1aip2 Mavs Tmem176b Ppara Fzd10

Down-regulated or lower (250):
2810021J22Rik, Aass, Abca7, AC164883.2, Ace2, Adamts10, Adarb2, Adgra2, Adhfe1, Adra2a, Agbl5, Ahcyl1, Alk, Ankfn1, Ankrd40, Ankrd50, Apln, Arhgap33, Arid3a, Asrgl1, Astn1, Atp1a2, Atpsckmt, B3gat2, Baalc,
Baiap2l2, Baiap3, Barhl2, Bcar3, Cadps2, Calb2, Card10, Cartpt, Cbarp, Ccdc18, Ccdc24, Cd84, Cdh4, Cep250, Cep295, Cerkl, Cfap119, Cfap44, Chrnb2, Cldn10, Cmtm5, Col24a1, Col6a5, Crabp1, Crybg3,
Ctnna3, Cttnbp2, Cuedc1, Cyp2j9, Cyp4f14, Cyp4f15, Ddx17, Dhrs4, Dnaaf8, Dnah7a, Dnai1, Dnajc27, Dnal4, Drc8, Ebf4, Ece2, Eepd1, Efcc1, Efnb2, Efs, Egfem1, Elavl3, Eml4, Entr1, Epha10,
Ephx2, Fam107a, Fam163a, Fam184a, Fgf1, Fgf11, Fhip2b, Fmod, Fn3k, Fndc1, Fndc5, Frzb, Gabpb2, Gask1a, Gfra1, Gjb6, Gldc, Glul, Gm13301, Gm20472, Gm2974, Gm3512, Gm42878, Gm6136, Gm9996,
Gng4, Golga4, Gp1bb, Gpsm1, Gstt3, H2-Ab1, H2bc21, Heph, Hopx, Htr7, Igf2bp2, Il33, Insyn2b, Kcnip2, Kcnk3, Kirrel1, Kirrel2, Klhdc7a, Klhdc9, Klhl14, Lcat, Lgr4, Liat1, Lix1, Lmo3,
Lpar4, Lrp4, Lrrc55, Maco1, Maob, Mdga1, Mertk, Mr1, Msi2, Myh6, Myoc, Myom1, Nat8f1, Nat8f4, Ndnf, Neu2, Nhs, Nog, Npr1, Nrbp2, Ntmt2, Ntng1, Nuf2, Nwd1, Ocel1,
Ogdhl, Oplah, Or10ad1, Otof, Pagr1a, Pan3, Papss2, Paqr6, Paqr8, Pbx1, Pcdhb8, Pcdhga7, Pcsk6, Pde1c, Pde8b, Phkg1, Pitpnm1, Plcb1, Plpp3, Plppr3, Plxna3, Pnma3, Ppm1l, Prex2, Prodh,
Prokr2, Ptch2, Ptpn13, Ptpro, Pygm, Rab31, Rab3c, Ranbp3l, Rasgef1c, Rasl10b, Rell2, Rerg, Rftn2, Rgcc, Rgs12, Rgs3, Rsrc1, Rtl5, Ryr1, S100b, Samd3, Sart3, Selplg, Sesn3, Sfxn5,
Shisa2, Shisa3, Shisal1, Slc13a4, Gda, Slc4a4, Slc6a11, Slc7a10, Smtnl2, Sned1, Sntb1, Sp9, Stat5a, Stc1, Stpg1, Sult1a1, Svep1, Sypl2, Syt9, Tafa2, Tcim, Tctn1, Tekt4, Tlnrd1, Tmem132c,
Tmem232, Tmem35a, Tmprss11g, Tpbgl, Tprkb, Traip, Trh, Trim12c, Trim13, Trp63, Tsc22d3, Tshz1, Ttc21a, Uri1, Vapa, Vegfc, Wasf3, Whamm, Wnt5a, Zcchc12, Zfhx3, Zfp423, Zfp764, Zfp804a, Zfx

Study: GSE145102
